Gene list: Verrucarin-A
Species: Homo sapiens
Database: Enrichr library LINCS L1000 Chem Pert Consensus Sigs
Set type: genes differentially expressed after treatment with a drug or compound
Resource: https://maayanlab.cloud/sigcom-lincs/#/Download

Up-regulated or higher (238):
AARSD1, ABAT, ADM, AEBP1, AFG2B, AKAP8L, ALKBH1, ANKRD28, APOLD1, ARHGAP15, ARHGDIB, ARID4B, ATAD2B, ATF3, BCL3, BEX1, BIRC3, BRD2, BTG3, BUD31, C3, C7, CADM1, CAPN3, CCL2,
CCN1, CCN2, CCNL1, CD69, CDH6, CDKN2AIP, CFD, CHMP4A, CILP, CLK4, CLTB, CLU, CNOT4, COG4, COL11A1, COPS3, CRISP3, CSRP2, CXCL13, CXCL2, CXCL8, CYP1A1, DDB2, DDIT3, DDX10,
DDX56, DEPP1, DHRS2, DLX2, DMTF1, DNAJB2, DNAJC2, DNMBP, DUSP1, ECD, EFHC1, EGR1, EGR2, EGR3, EIF2B2, EIF5, ELANE, EPB41L2, EZH2, FHL2, FNBP4, FNTA, FOS, FOSB, GADD45A,
GADD45B, GBP1, GCFC2, GEM, GOLGA8A, GPATCH8, GPM6A, GPRASP1, HCFC2, HDAC9, HES1, HLA-DQA1, HMGN3, HNRNPL, HSPBAP1, ICAM1, IER2, IFIH1, IFRD1, IKBKE, IL6ST, IMPA1, ING3, INTS6, INTS7,
IRF1, ITM2A, JADE1, JMJD1C, JMJD6, JUN, JUNB, KCNJ16, KLF6, KLF9, KMO, KRT7, KYNU, LIMA1, LMO3, LRRC17, LTF, LYST, MICALL2, MKLN1, MTRR, MUC5B, NAA15, NAA16, NDUFA5,
NDUFS7, NEDD9, NFKB1, NFKB2, NFKBIA, NFKBIB, NFKBIE, NR1D2, NR4A1, NR4A2, NR4A3, NUP58, NUP88, ODC1, OGA, ORC5, PAN2, PARP6, PER1, PER2, PHF20L1, PHLDA1, PILRB, PLA2G4C, PNMA2,
POLR3C, PPFIBP2, PPM1D, PPP1R15A, PRKRIP1, PRPF3, PRR4, PSPC1, PTBP2, RAE1, RASGRP1, RASSF1, RBKS, RBM34, RBM39, RCAN1, RCOR3, RELB, RFC2, RGS16, RHOB, RIOK3, ROBO1, RRP12, RRP8,
RSRC2, SCYL3, SELE, SELP, SLC12A2, SNAPC1, SNRPA1, SOBP, SOX9, SPAG9, SREK1, SRSF11, STX1A, SYNJ1, TAF2, TBC1D31, TBCE, TCERG1, TCF12, TERF2IP, TESC, TEX10, THUMPD2, TIPARP, TKTL1,
TLK2, TM4SF4, TNFAIP2, TNFAIP3, TNFRSF12A, TOGARAM1, TOMM34, TRA2B, TRIT1, TRMT13, TSC22D2, TSPAN4, TUFT1, TXNL4B, U2SURP, UBAP2, UBE2H, UIMC1, UPF3B, USP15, UTP14A, VCAM1, VPS13B, VPS45, WDR33,
YTHDC1, YTHDC2, YY1AP1, ZBTB20, ZC3H12A, ZC3H15, ZC3H7A, ZEB1, ZFP36, ZFR, ZNF274, ZNF410, ZNF451

Down-regulated or lower (246):
GNS, SQLE, MPZL2, TMEM230, APMAP, NMU, EYA2, HSPA6, TBL1X, RPS6KA2, SLC7A1, MME, CD14, SLC25A6, PGK1, KANK1, DSTN, TRAM1, SLC39A6, NAV2, GPR161, C1GALT1C1, XPOT, RXRA, P4HA2,
NES, KAZN, PCBP1, HMGB3, INSIG1, RCN2, SERPINB4, ASS1, RCN1, SST, ADGRA3, TSPAN3, TNNT1, GLUD2, LASP1, FAM114A1, ATP2A2, GPR137B, HPGD, PSAT1, S100A11, MMP12, IMPA2, SPON2, LBR,
AKR1C3, TBC1D16, TPM4, AIDA, SLC25A5, RBBP4, CTSB, VKORC1, SLC1A5, FASTKD5, CTSL, NQO1, MLPH, DDIT4, KEAP1, NR2F6, NETO2, MREG, FKBP1A, TNFRSF1A, CD99, HMOX1, MAVS, TXNRD1, MGST3,
KCNJ2, MMP1, SERINC5, TACSTD2, FZD10, CA12, SERPINB3, CLCA4, SDC2, MANF, BLVRA, GREM1, TSPAN13, SLC16A1, SLC31A1, SLC7A11, DAG1, RNF130, ZNF706, SEL1L, CRABP2, PGM1, CBR1, LMO2, CEMIP2,
TMEM164, MAT2A, RAB6A, GREB1, EMX2, B4GALT5, FAM20B, IDH1, DOLK, ZDHHC7, LAPTM4A, RNASE1, CSTA, TWF2, MTHFD2, PDIA4, GALNT6, BNIP3L, KIAA0232, ALCAM, TPBG, EDEM1, SLC38A2, GRN, LIPA,
METTL9, MRPL34, OAT, PERP, GSTP1, RIN2, SPTSSA, REXO2, ARPC5, TKT, TSEN34, MEX3D, CCNG2, TPST2, DUSP7, GDE1, SERPINB5, BASP1, HSPA8, SCD, CDCA4, PRSS23, MSMO1, TMEM97, NXN,
DNAJB1, APLP2, ALDH3A2, TXN, HSPA1A, SLC9D1, SPCS3, CLIC1, SCGB2A1, VANGL1, ABHD2, ATP1B3, MARCKSL1, PHGDH, CSTB, ATP9A, FABP5, NPC2, PGAM1, WIPI1, GDI2, MLEC, SKP2, ESR1, MPST,
SLC6A14, RALGDS, EIF4EBP1, MKNK2, OPHN1, LBH, GSTO1, S100A10, CELSR2, GCLM, FKBP11, CAMK2N1, PDIA6, AKR1C2, HERPUD1, STEAP1, P4HA1, DPYSL2, G3BP1, KRT6A, EMP2, MLXIP, BLCAP, LTBP1, G6PD,
PSAP, DKK1, ATP2B4, SLC1A1, CCNG1, CTSH, VLDLR, CST3, CALHM2, SEL1L3, PRDX1, PTPRE, PIR, ALDOA, SERPINH1, ECI2, CAMKK2, CALU, PARP1, SEMA3F, TM9SF2, TSKU, UCHL1, MYO1D, DSP,
B4GAT1, ENO2, UGP2, DNASE1L1, TUBB, GNPTAB, RNASET2, NEFH, CTSZ, DLG5, PRDX4, AHNAK, GPNMB, SFN, CANT1, WSB2, AKR1C1, RAB25, TSPAN14, CERK, ELOVL6
